Set: BRD-A58924247_2-[(chloroacetyl)(4-methoxyphenyl)amino]-N-cyclohexyl-2-pyridin-3-ylacetamide_A375_6.0_h_10.0_um
Species: Homo sapiens
Database: Harmonizome dataset LINCS L1000 CMAP Signatures of Differentially Expressed Genes for Small Molecules
Set type: small molecule perturbation
Association: gene-small molecule associations by differential expression of gene following small molecule perturbation
Measurement: gene expression by L1000 assay

Increased expression (95):
- JUND (JunD proto-oncogene, AP-1 transcription factor subunit)
- PI3 (peptidase inhibitor 3)
- RAPGEF5 (Rap guanine nucleotide exchange factor 5)
- SCGB1D2 (secretoglobin family 1D member 2)
- DEPP1 (DEPP autophagy regulator 1)
- STC1 (stanniocalcin 1)
- MMP10 (matrix metallopeptidase 10)
- RTN2 (reticulon 2)
- PAPSS2 (3'-phosphoadenosine 5'-phosphosulfate synthase 2)
- WT1 (WT1 transcription factor)
- ADGRF5 (adhesion G protein-coupled receptor F5)
- LARP6 (La ribonucleoprotein 6, translational regulator)
- INSIG1 (insulin induced gene 1)
- ABCG2 (ATP binding cassette subfamily G member 2 (JR blood group))
- DOK5 (docking protein 5)
- IER2 (immediate early response 2)
- RGCC (regulator of cell cycle)
- ZFP36 (ZFP36 zinc finger CCCH-type)
- HMOX1 (heme oxygenase 1)
- MAST4 (microtubule associated serine/threonine kinase family member 4)
- EIF5A (eukaryotic translation initiation factor 5A)
- BAG3 (BAG cochaperone 3)
- NR4A1 (nuclear receptor subfamily 4 group A member 1)
- SERPINB2 (serpin family B member 2)
- BTG3 (BTG anti-proliferation factor 3)
- JUNB (JunB proto-oncogene, AP-1 transcription factor subunit)
- FUT1 (fucosyltransferase 1 (H blood group))
- TNNT1 (troponin T1, slow skeletal type)
- EGLN3 (egl-9 family hypoxia inducible factor 3)
- ARC (activity regulated cytoskeleton associated protein)
- 1060P11.3
- UCP2 (uncoupling protein 2)
- SCGB2A2 (secretoglobin family 2A member 2)
- FOS (Fos proto-oncogene, AP-1 transcription factor subunit)
- CXCR4 (C-X-C motif chemokine receptor 4)
- DNAJB1 (DnaJ heat shock protein family (Hsp40) member B1)
- MAFF (MAF bZIP transcription factor F)
- CD55 (CD55 molecule (Cromer blood group))
- HSPA1A (heat shock protein family A (Hsp70) member 1A)
- TRIB1 (tribbles pseudokinase 1)
- DDIT4 (DNA damage inducible transcript 4)
- CLIC5 (CLIC family member 5)
- DUSP1 (dual specificity phosphatase 1)
- KLF4 (KLF transcription factor 4)
- KRT6A (keratin 6A)
- RGS1 (regulator of G protein signaling 1)
- NTRK2 (neurotrophic receptor tyrosine kinase 2)
- MMP1 (matrix metallopeptidase 1)
- KCNJ2 (potassium inwardly rectifying channel subfamily J member 2)
- NOTCH3 (notch receptor 3)
- NR4A2 (nuclear receptor subfamily 4 group A member 2)
- FOSB (FosB proto-oncogene, AP-1 transcription factor subunit)
- TNFAIP3 (TNF alpha induced protein 3)
- CXCL8 (C-X-C motif chemokine ligand 8)
- COXFA4L2 (cytochrome c oxidase hypoxia associated subunit FA4L2)
- KLK10 (kallikrein related peptidase 10)
- DUSP5 (dual specificity phosphatase 5)
- CRABP2 (cellular retinoic acid binding protein 2)
- EPAS1 (endothelial PAS domain protein 1)
- KLK6 (kallikrein related peptidase 6)
- NPC1 (NPC intracellular cholesterol transporter 1)
- KCNK1 (potassium two pore domain channel subfamily K member 1)
- FZD10 (frizzled class receptor 10)
- HSPA6 (heat shock protein family A (Hsp70) member 6)
- NRCAM (neuronal cell adhesion molecule)
- EGR1 (early growth response 1)
- ATF3 (activating transcription factor 3)
- JUN (Jun proto-oncogene, AP-1 transcription factor subunit)
- ZFP36L1 (ZFP36 like 1 zinc finger CCCH-type)
- LAPTM4B (lysosomal protein transmembrane 4 beta)
- PPP1R15A (protein phosphatase 1 regulatory subunit 15A)
- STC2 (stanniocalcin 2)
- EGR3 (early growth response 3)
- VTCN1 (V-set domain containing T cell activation inhibitor 1)
- SQSTM1 (sequestosome 1)
- ASNS (asparagine synthetase (glutamine-hydrolyzing))
- CADM1 (cell adhesion molecule 1)
- YWHAE (tyrosine 3-monooxygenase/tryptophan 5-monooxygenase activation protein epsilon)
- SLC2A3 (solute carrier family 2 member 3)
- UGDH (UDP-glucose 6-dehydrogenase)
- P2RX4 (purinergic receptor P2X 4)
- KRT6B (keratin 6B)
- CDKN1A (cyclin dependent kinase inhibitor 1A)
- SCGB2A1 (secretoglobin family 2A member 1)
- ACKR3 (atypical chemokine receptor 3)
- SST (somatostatin)
- PEA15 (proliferation and apoptosis adaptor protein 15)
- BNIP3L (BCL2 interacting protein 3 like)
- FTH1 (ferritin heavy chain 1)
- DDIT3 (DNA damage inducible transcript 3)
- ARHGEF2 (Rho/Rac guanine nucleotide exchange factor 2)
- NFKBIA (NFKB inhibitor alpha)
- VEGFA (vascular endothelial growth factor A)
- MEF2C (myocyte enhancer factor 2C)
- IER5 (immediate early response 5)

Decreased expression (66):
- JADE2 (jade family PHD finger 2)
- TFF1 (trefoil factor 1)
- GPX2 (glutathione peroxidase 2)
- POLR2L (RNA polymerase II, I and III subunit L)
- CD24 (CD24 molecule)
- BUB3 (BUB3 mitotic checkpoint protein)
- KRT7 (keratin 7)
- RLIG1 (RNA 5'-phosphate and 3'-OH ligase 1)
- ERBB2 (erb-b2 receptor tyrosine kinase 2)
- CDCA4 (cell division cycle associated 4)
- GRB14 (growth factor receptor bound protein 14)
- DNAAF2 (dynein axonemal assembly factor 2)
- F5 (coagulation factor V)
- ACSL1 (acyl-CoA synthetase long chain family member 1)
- HOXC6 (homeobox C6)
- ADH5 (alcohol dehydrogenase 5 (class III), chi polypeptide)
- LPL (lipoprotein lipase)
- HOXA5 (homeobox A5)
- IFRD2 (interferon related developmental regulator 2)
- LAMC1 (laminin subunit gamma 1)
- ADGRG6 (adhesion G protein-coupled receptor G6)
- OSBPL8 (oxysterol binding protein like 8)
- PPARG (peroxisome proliferator activated receptor gamma)
- FABP4 (fatty acid binding protein 4)
- JPT1 (Jupiter microtubule associated homolog 1)
- IRS2 (insulin receptor substrate 2)
- MSH6 (mutS homolog 6)
- KIF20A (kinesin family member 20A)
- ABHD2 (abhydrolase domain containing 2, acylglycerol lipase)
- PRPF4 (pre-mRNA splicing tri-snRNP complex factor PRPF4)
- AURKA (aurora kinase A)
- TUBB2B (tubulin beta 2B class IIb)
- TESC (tescalcin)
- FZD7 (frizzled class receptor 7)
- BMI1 (BMI1 proto-oncogene, polycomb ring finger)
- B3GNT1
- SRPX (sushi repeat containing protein X-linked)
- RRS1 (regulator of ribosome synthesis 1)
- PPIC (peptidylprolyl isomerase C)
- CANT1 (calcium activated nucleotidase 1)
- TSPAN8 (tetraspanin 8)
- FERMT1 (FERM domain containing kindlin 1)
- ELOVL6 (ELOVL fatty acid elongase 6)
- TSPAN13 (tetraspanin 13)
- DKK1 (dickkopf Wnt signaling pathway inhibitor 1)
- AMD1 (adenosylmethionine decarboxylase 1)
- TCN1 (transcobalamin 1)
- CCND1 (cyclin D1)
- VCAN (versican)
- SFRP1 (secreted frizzled related protein 1)
- NPY (neuropeptide Y)
- SPRY2 (sprouty RTK signaling antagonist 2)
- TGFBR2 (transforming growth factor beta receptor 2)
- TMEM47 (transmembrane protein 47)
- RNF128 (ring finger protein 128)
- SACS (sacsin molecular chaperone)
- IMP3 (IMP U3 small nucleolar ribonucleoprotein 3)
- RPS11 (ribosomal protein S11)
- SORBS1 (sorbin and SH3 domain containing 1)
- SPARC (secreted protein acidic and cysteine rich)
- LAMB1 (laminin subunit beta 1)
- CCNF (cyclin F)
- CDKN1B (cyclin dependent kinase inhibitor 1B)
- FABP5 (fatty acid binding protein 5)
- RGS2 (regulator of G protein signaling 2)
- JADE1 (jade family PHD finger 1)
